SLITRK5
Homo sapiens, CM4AI KOLF21J CRISPRi Gene Perturbation Atlas, Harmonizome

Up-regulated genes (278):
H1-6 SLC5A8 PAX7 CMPK2 SLC28A2 P2RX6 COX6A1 EIF3CL GNLY ACKR1 FAM187B PRRT1B BBS10 RASGRP4 ACSM3 COL5A3 ADGRG3 TMPRSS11D RPS7 NOCT SLC2A13 CD80 CRYAA CHRDL2 UPK3A
ELMOD1 F9 ST6GAL2 NACA2 USP8 RNF113B ZNF703 MTTP NLRP10 PARVG LCN2 CEACAM8 GCSAM ADAMTS5 ZNF423 CLEC19A THBD ZNF813 B4GALNT1 KATNAL2 TPR WAS TEX12 SOWAHB ARGFX
HSD17B1 KLK7 STOML3 LRRK2 TBX18 CITED1 ZNF324B ADARB1 PTK6 RPS3A TAF5 SRA1 ASGR2 RAPSN PDF SCRT2 FIMP1 DMRTA1 HPSE C1QL2 VIT MIA CDK3 SCNN1D ZSWIM6
IFT38 ODAM EFNA4 TMPRSS5 GALR3 VTA1 PAX5 ARMH2 MED27 CNOT10 CPB2 ACTL7A SLC22A7 SLC23A3 TPH1 ITPKA STX2 ELOA2 PENK SPINT4 MYH13 S100A9 HMGB4 MAP1S IFI6
NAB2 ADRA1D IL2RA CYP2C19 TMSB15A ZNF436 NR2E1 EPHB4 UTS2 HBP1 ASB4 CFP C1orf162 IL12B HAVCR1 CLCN1 ISLR SACK1A CLUL1 PADI4 TDO2 SPDYC TSPAN16 ZNF683 SFRP1
IQCJ DAND5 SLC24A4 AKAP3 RSPH3 TMBIM4 KGD4 KRT17 MS4A3 IL5 DHX29 INTS4 ZSCAN25 GLYAT XPNPEP2 FUT8 GMPS SLAIN2 NPY NRGN GATA4 GPR146 CLDN22 GCNT3 WNK4
ERVK3-1 TTC36 CSTL1 IAPP PDIA2 ABCC11 ACTL6A GLUD2 NXPE4 OR6M1 RAD21L1 HMGN2 UCN ZNF253 CAMK2D KLHL24 MS4A6E TLR8 USH1G C6orf163 B3GALT2 PSG3 DERPC DDX53 TMA7B
SLC16A8 NFIB HES2 PCDHB14 CYP26A1 ADCY4 PATE4 SPATS1 CCR3 ARHGAP20 PRDM1 AGR3 C6orf58 LGALS4 SEC24D C1QL4 OVCH2 LORICRIN COPZ2 FGF4 SLC7A9 C2CD4B LY6K C10orf53 GRAMD1B
MYZAP LMNTD2 EIF2S2 CLEC4D LRRC56 RNF112 SLIT1 CLDN15 CATSPERT USP51 SERPINB2 IFNE H2BC1 PACSIN1 CYS1 ETV3L PAM NT5E SLC10A5 ITGA11 OPTC CELA3B SERPINA5 DEFB134 CATSPER3
NSD1 SLC25A34 PIAS4 PRAP1 TMEM212 KRTAP5-2 PLA2G4D NOTCH2NLB ASB12 C8orf48 STMN4 TYR CIDEA CSRP2 CRYBA1 CSAG3 ICAM4 GRIA2 NT5DC4 CHRND ERVFRD-1 UTS2R CPTP DLK1 RETREG3
TMEM200C ABCA9 PCSK5 HSP90B1 CPN2 DAW1 CDHR1 NSFL1C MROH2A PCDHB6 ALOX15 TPGS2 TMEM91 CALML6 RGPD3 TPRKB APOA5 PAX6 CYP2A13 PROC TCAF2 PTGER4 PANO1 FPR1 ST8SIA6
ART3 VSTM2B SLC39A14
